Gene list: Afatinib_SNU-1
Species: Homo sapiens
Database: Harmonizome dataset Tahoe Therapeutics Tahoe 100M Perturbation Atlas
Description: Afatinib perturbation in SNU-1 cell line (Tahoe Therapeutics)
Set type: drug perturbation
Association: gene-drug perturbation associations by differential expression of gene following drug perturbation
Measurement: gene expression by RNA-seq

Increased expression (100):
- RPL3 (ribosomal protein L3)
- EEF2 (eukaryotic translation elongation factor 2)
- SAMD4A (sterile alpha motif domain containing 4A)
- SRRM2 (serine/arginine repetitive matrix 2)
- PPP1R15A (protein phosphatase 1 regulatory subunit 15A)
- ANK2 (ankyrin 2)
- KMT2E (lysine methyltransferase 2E (inactive))
- CCNL1 (cyclin L1)
- HSPA8 (heat shock protein family A (Hsp70) member 8)
- NAMPT (nicotinamide phosphoribosyltransferase)
- BACH2 (BACH transcriptional regulator 2)
- HSP90AA1 (heat shock protein 90 alpha family class A member 1)
- RPS12 (ribosomal protein S12)
- PCBP2 (poly(rC) binding protein 2)
- PSAT1 (phosphoserine aminotransferase 1)
- ATF4 (activating transcription factor 4)
- MT2A (metallothionein 2A)
- GARS1 (glycyl-tRNA synthetase 1)
- RPS3 (ribosomal protein S3)
- NCKAP1 (NCK associated protein 1)
- HIVEP2 (HIVEP zinc finger 2)
- HDGF (heparin binding growth factor)
- PNISR (PNN interacting serine and arginine rich protein)
- SLC7A11 (solute carrier family 7 member 11)
- LUC7L3 (LUC7 like 3 pre-mRNA splicing factor)
- CABIN1 (calcineurin binding protein 1)
- OGT (O-linked N-acetylglucosamine (GlcNAc) transferase)
- ITSN1 (intersectin 1)
- NFE2L1 (NFE2 like bZIP transcription factor 1)
- SESN2 (sestrin 2)
- RPS2 (ribosomal protein S2)
- PLXNA1 (plexin A1)
- EFNA5 (ephrin A5)
- CTNND1 (catenin delta 1)
- EEF1A1 (eukaryotic translation elongation factor 1 alpha 1)
- HNRNPA1 (heterogeneous nuclear ribonucleoprotein A1)
- CSF1 (colony stimulating factor 1)
- CREB5 (cAMP responsive element binding protein 5)
- DUSP16 (dual specificity phosphatase 16)
- B2M (beta-2-microglobulin)
- ABTB2 (ankyrin repeat and BTB domain containing 2)
- ANKRD36 (ankyrin repeat domain 36)
- ARRDC3 (arrestin domain containing 3)
- PPFIBP1 (PPFIB scaffold protein 1)
- NDRG1 (N-myc downstream regulated 1)
- UBE2H (ubiquitin conjugating enzyme E2 H)
- MIDEAS (mitotic deacetylase associated SANT domain protein)
- RPS3A (ribosomal protein S3A)
- VMP1 (vacuole membrane protein 1)
- PHC3 (polyhomeotic homolog 3)
- SPTAN1 (spectrin alpha, non-erythrocytic 1)
- CLIP1 (CAP-Gly domain containing linker protein 1)
- RPL21 (ribosomal protein L21)
- AKAP12 (A-kinase anchoring protein 12)
- ANP32B (acidic nuclear phosphoprotein 32 family member B)
- ZBTB10 (zinc finger and BTB domain containing 10)
- CD46 (CD46 molecule)
- HDAC9 (histone deacetylase 9)
- PLEKHA1 (pleckstrin homology domain containing A1)
- RPS18 (ribosomal protein S18)
- EIF5B (eukaryotic translation initiation factor 5B)
- PNN (pinin, desmosome associated protein)
- CHORDC1 (cysteine and histidine rich domain containing 1)
- ITGB1 (integrin subunit beta 1)
- DDIT4 (DNA damage inducible transcript 4)
- SMARCA2 (SWI/SNF related BAF chromatin remodeling complex subunit ATPase 2)
- LPIN1 (lipin 1)
- SREBF1 (sterol regulatory element binding transcription factor 1)
- DAPK3 (death associated protein kinase 3)
- ANKRD36C (ankyrin repeat domain 36C)
- VEGFA (vascular endothelial growth factor A)
- ABCA5 (ATP binding cassette subfamily A member 5)
- ETNK1 (ethanolamine kinase 1)
- MYH9 (myosin heavy chain 9)
- TRIO (trio Rho guanine nucleotide exchange factor)
- HILPDA (hypoxia inducible lipid droplet associated)
- POLR2B (RNA polymerase II subunit B)
- PRRC2C (proline rich coiled-coil 2C)
- MCL1 (MCL1 apoptosis regulator, BCL2 family member)
- NPM1 (nucleophosmin 1)
- FGD4 (FYVE, RhoGEF and PH domain containing 4)
- COX16 (cytochrome c oxidase assembly factor COX16)
- NFKBIA (NFKB inhibitor alpha)
- REL (REL proto-oncogene, NF-kB subunit)
- KCTD3 (potassium channel tetramerization domain containing 3)
- ITSN2 (intersectin 2)
- CASC3 (CASC3 exon junction complex subunit)
- RUSC2 (RUN and SH3 domain containing 2)
- ANXA4 (annexin A4)
- TUFT1 (tuftelin 1)
- SLC3A2 (solute carrier family 3 member 2)
- RELA (RELA proto-oncogene, NF-kB subunit)
- ZDHHC21 (zDHHC palmitoyltransferase 21)
- PSMF1 (proteasome inhibitor subunit 1)
- PPID (peptidylprolyl isomerase D)
- RPS26 (ribosomal protein S26)
- CEP83 (centrosomal protein 83)
- MB21D2 (Mab-21 domain containing 2)
- RPL37A (ribosomal protein L37a)
- MAST2 (microtubule associated serine/threonine kinase 2)

Decreased expression (100):
- GAPDH (glyceraldehyde-3-phosphate dehydrogenase)
- VCL (vinculin)
- NFAT5 (nuclear factor of activated T cells 5)
- PTMA (prothymosin alpha)
- FOXP1 (forkhead box P1)
- B3GALT1 (beta-1,3-galactosyltransferase 1)
- ADAM10 (ADAM metallopeptidase domain 10)
- SOX6 (SRY-box transcription factor 6)
- BMP10 (bone morphogenetic protein 10)
- RBMS3 (RNA binding motif single stranded interacting protein 3)
- CPED1 (cadherin like and PC-esterase domain containing 1)
- AHNAK (AHNAK nucleoprotein)
- TPT1 (tumor protein, translationally-controlled 1)
- HSPA5 (heat shock protein family A (Hsp70) member 5)
- DLG1 (discs large MAGUK scaffold protein 1)
- PKM (pyruvate kinase M1/2)
- PDE4D (phosphodiesterase 4D)
- MINDY2 (MINDY lysine 48 deubiquitinase 2)
- ACTG1 (actin gamma 1)
- NBEA (neurobeachin)
- GLI3 (GLI family zinc finger 3)
- CACNB4 (calcium voltage-gated channel auxiliary subunit beta 4)
- TMSB4X (thymosin beta 4 X-linked)
- TJP1 (tight junction protein 1)
- CCND1 (cyclin D1)
- HSP90B1 (heat shock protein 90 beta family member 1)
- STAT1 (signal transducer and activator of transcription 1)
- IMMP2L (inner mitochondrial membrane peptidase subunit 2)
- FLNB (filamin B)
- SCD (stearoyl-CoA desaturase)
- NPAS2 (neuronal PAS domain protein 2)
- PDE4B (phosphodiesterase 4B)
- TNFRSF11B (TNF receptor superfamily member 11b)
- MYO5C (myosin VC)
- MKI67 (marker of proliferation Ki-67)
- CAMKMT (calmodulin-lysine N-methyltransferase)
- SLC38A2 (solute carrier family 38 member 2)
- CITED2 (Cbp/p300 interacting transactivator with ED-rich tail 2)
- ZMYND8 (zinc finger MYND-type containing 8)
- CALM2 (calmodulin 2)
- TM4SF1 (transmembrane 4 L six family member 1)
- ARL4C (ARF like GTPase 4C)
- ANXA1 (annexin A1)
- DPYD (dihydropyrimidine dehydrogenase)
- RPS6 (ribosomal protein S6)
- AGAP1 (ArfGAP with GTPase domain, ankyrin repeat and PH domain 1)
- EGFR (epidermal growth factor receptor)
- EML4 (EMAP like 4)
- SPATS2L (spermatogenesis associated serine rich 2 like)
- LOC112694756 (uncharaterized LOC112694756)
- PABPC1 (poly(A) binding protein cytoplasmic 1)
- TTC28 (tetratricopeptide repeat domain 28)
- EZR (ezrin)
- CYB5B (cytochrome b5 type B)
- NAV2 (neuron navigator 2)
- ENOX1 (ecto-NOX disulfide-thiol exchanger 1)
- KPNB1 (karyopherin subunit beta 1)
- TAS2R14 (taste 2 receptor member 14)
- TOP2A (DNA topoisomerase II alpha)
- RPL34 (ribosomal protein L34)
- HNRNPA2B1 (heterogeneous nuclear ribonucleoprotein A2/B1)
- NFIA (nuclear factor I A)
- PYGB (glycogen phosphorylase B)
- RPLP0 (ribosomal protein lateral stalk subunit P0)
- ENO1 (enolase 1)
- ALDH3A2 (aldehyde dehydrogenase 3 family member A2)
- NFE2L2 (NFE2 like bZIP transcription factor 2)
- S100A6 (S100 calcium binding protein A6)
- PRUNE2 (prune homolog 2 with BCH domain)
- LDHA (lactate dehydrogenase A)
- EVI5 (ecotropic viral integration site 5)
- BMP2K (BMP2 inducible kinase)
- POTEF (POTE ankyrin domain family member F)
- UNC13A (unc-13 homolog A)
- RPLP1 (ribosomal protein lateral stalk subunit P1)
- FUS (FUS DNA/RNA binding protein)
- EIF4A2 (eukaryotic translation initiation factor 4A2)
- HSPB1 (heat shock protein family B (small) member 1)
- GCNT1 (glucosaminyl (N-acetyl) transferase 1)
- DUSP4 (dual specificity phosphatase 4)
- SMC4 (structural maintenance of chromosomes 4)
- TCF7L2 (transcription factor 7 like 2)
- NUCKS1 (nuclear casein kinase and cyclin dependent kinase substrate 1)
- TPM4 (tropomyosin 4)
- DUSP6 (dual specificity phosphatase 6)
- ECT2 (epithelial cell transforming 2)
- NF1 (neurofibromin 1)
- RBM39 (RNA binding motif protein 39)
- DENND1A (DENN domain containing 1A)
- S100A4 (S100 calcium binding protein A4)
- ZEB1 (zinc finger E-box binding homeobox 1)
- MICAL2 (microtubule associated monooxygenase, calponin and LIM domain containing 2)
- SMNDC1 (survival motor neuron domain containing 1)
- EBNA1BP2 (EBNA1 binding protein 2)
- ANKRD17 (ankyrin repeat domain 17)
- SP100 (SP100 nuclear body protein)
- HEG1 (heart development protein with EGF like domains 1)
- GLI2 (GLI family zinc finger 2)
- RPS23 (ribosomal protein S23)
- AP3B1 (adaptor related protein complex 3 subunit beta 1)
